Organism: Homo sapiens
Source: Harmonizome dataset CM4AI KOLF21J CRISPRi Gene Perturbation Atlas
Set type: gene perturbation
Association: gene-gene perturbation associations by differential expression of gene A following perturbation of gene B
Measurement: gene expression by RNA-seq

Increased expression (240):
SLA, TNFSF13, FNDC7, TPPP2, OXER1, TSLP, KCNK15, HHATL, SIRPB2, GCSAM, FBP1, TBX10, WNT9B, SLC46A3, HUS1B, BFSP2, TP53AIP1, PSORS1C1, DNAH10, SH3TC2, FPR2, RLBP1, GPR75, COX7A1, SCG2,
PRB4, USP26, RAET1G, ZNF99, NTRK1, PIGZ, ZNF503, XPNPEP2, MAP3K7CL, IL11RA, SIX6, NYAP2, KNG1, GFRA3, TMEM71, SLC28A3, SLC28A2, LGI1, GMNC, PNOC, WNT8B, MUC20, CRYGC, TAS2R19, C3orf22,
CXCL2, OTUD6A, SLC35G5, PGBDF, FFAR4, PAX8, PAX3, GDNF, GPR26, MYOM3, PECAM1, TRIM77, MYO16, PTPRH, SPMIP11, NTAQ1, IRAG2, PTH1R, GBP6, C3AR1, ROPN1L, SOHLH1, SIM1, KRT83, TMPRSS7,
LOC124900192, CABCOCO1, RTL5, TEKTL1, CIMIP4, ANKRD42-DT, C17orf113, TMA7B, SMIM31, MYMK, PEAK3, GSTT4, SOFU1, TMPRSS4, DOK7, MYL10, C1QTNF8, GLP2R, C1QL2, HAPLN2, DNASE2B, MSX1, TMEM235, GOLGA6L4, SCN10A,
IL31RA, PIWIL3, EXOC3L1, NR0B1, TSPAN1, KHDC1L, ZNF705D, HTR3B, TAF1L, ASIC3, ASIC4, IL7R, GTSF1, SBSN, CFAP99, LGALS4, MC5R, KCNK7, GAGE10, CLIC5, HAMP, EXTL1, ZNF541, TUBB, EBLN1,
TRIM50, EBF2, NPPA, S100A12, ALOX15B, TMIGD2, TRIM29, KIF4B, PRSS55, ZNF679, ELANE, MAGEB17, SMYD1, ENTPD8, APBB1IP, SERPINB7, PLA2G2A, KCNA2, OTP, GBX2, C22orf31, SLC17A3, NICN1, TRIML1, GPR150,
MYADML2, NKX6-2, EVPLL, ZP2, LYL1, P2RX2, LY6G6C, KLK7, ANKRD55, NT5C1B, CDH22, GALNTL5, ERP29, SLITRK6, LGALS9, FXYD2, NELL1, SLX1A, CD3D, MYL4, ANKRD30A, PADI1, TAS2R40, SPATC1L, NLRP5,
CHRDL2, LEP, MAGEA12, FGF7, SLITRK1, POTEJ, HHIPL2, APOL6, BTBD16, ITPKA, ASAH2, KCNH3, MSLN, GRM6, CIB4, USP11, ZBTB33, HMMR, PPM1M, RIMKLB, DHX30, SV2C, AADACL3, KCNK13, RASGRP4,
GANC, NKD2, MTPN, ICAM5, MDGA1, HSD11B1, CCDC184, SPATA32, SLC41A1, TMED3, RAPSN, BMP1, RPS6KA1, SULT4A1, TYW2, NPY1R, LRRC20, H2BC14, BCL2L1, MAZ, F12, CROT, PTP4A2, DOCK10, TPR,
UBR1, KLHL13, SNAI1, SIGMAR1, FAM217A, PCNX3, SPAG5, DERL3, ATG7, RPS2, NSF, SSH3, GDF11, RTN2, MAFA

Decreased expression (114):
- MORN2 (MORN repeat containing 2)
- ADGRE2 (adhesion G protein-coupled receptor E2)
- SACK1B (scaffolding CK1 anchoring protein B)
- SLC22A6 (solute carrier family 22 member 6)
- AZU1 (azurocidin 1)
- FAM186B (family with sequence similarity 186 member B)
- INPP5A (inositol polyphosphate-5-phosphatase A)
- VAMP5 (vesicle associated membrane protein 5)
- LYNX1 (Ly6/neurotoxin 1)
- CELF6 (CUGBP Elav-like family member 6)
- OVCH2 (ovochymase 2)
- MST1 (macrophage stimulating 1)
- ETV5 (ETS variant transcription factor 5)
- SLC51B (SLC51 subunit beta)
- DNAJB5 (DnaJ heat shock protein family (Hsp40) member B5)
- NR4A3 (nuclear receptor subfamily 4 group A member 3)
- PCDHGA12 (protocadherin gamma subfamily A, 12)
- DUSP13B (dual specificity phosphatase 13B)
- PDZD8 (PDZ domain containing 8)
- H2BC8 (H2B clustered histone 8)
- CFAP73 (cilia and flagella associated protein 73)
- GPAT3 (glycerol-3-phosphate acyltransferase 3)
- XKRX (XK related X-linked)
- SCRT1 (scratch family transcriptional repressor 1)
- ZBTB10 (zinc finger and BTB domain containing 10)
- SCRG1 (stimulator of chondrogenesis 1)
- ZNF285 (zinc finger protein 285)
- PI15 (peptidase inhibitor 15)
- ADGRE3 (adhesion G protein-coupled receptor E3)
- KALRN (kalirin RhoGEF kinase)
- HGD (homogentisate 1,2-dioxygenase)
- PKLR (pyruvate kinase L/R)
- EFCAB8 (EF-hand calcium binding domain 8)
- FJX1 (four-jointed box kinase 1)
- PTN (pleiotrophin)
- NOX3 (NADPH oxidase 3)
- OAZ3 (ornithine decarboxylase antizyme 3)
- PF4 (platelet factor 4)
- SPEF1 (sperm flagellar and cilia associated 1)
- GOLGA6C (golgin A6 family member C)
- FBXL22 (F-box and leucine rich repeat protein 22)
- FAM50B (family with sequence similarity 50 member B)
- CACNA2D1 (calcium voltage-gated channel auxiliary subunit alpha2delta 1)
- XIRP2 (xin actin binding repeat containing 2)
- CISH (cytokine inducible SH2 containing protein)
- ACTA1 (actin alpha 1, skeletal muscle)
- ICAM1 (intercellular adhesion molecule 1)
- ARHGEF5 (Rho guanine nucleotide exchange factor 5)
- NDUFC2 (NADH:ubiquinone oxidoreductase subunit C2)
- PPP1R12A (protein phosphatase 1 regulatory subunit 12A)
- LARGE1 (LARGE xylosyl- and glucuronyltransferase 1)
- SCUBE3 (signal peptide, CUB domain and EGF like domain containing 3)
- TEDC1 (tubulin epsilon and delta complex 1)
- DXO (decapping exoribonuclease)
- ME2 (malic enzyme 2)
- ADGRD2 (adhesion G protein-coupled receptor D2)
- HS3ST1 (heparan sulfate-glucosamine 3-sulfotransferase 1)
- DDHD1 (DDHD domain containing 1)
- DEK (DEK proto-oncogene)
- KCNN1 (potassium calcium-activated channel subfamily N member 1)
- CAMK1D (calcium/calmodulin dependent protein kinase ID)
- RPL41 (ribosomal protein L41)
- OXSM (3-oxoacyl-ACP synthase, mitochondrial)
- ERVV-2 (endogenous retrovirus group V member 2, envelope)
- EIF2AK2 (eukaryotic translation initiation factor 2 alpha kinase 2)
- ESYT2 (extended synaptotagmin 2)
- NEIL2 (nei like DNA glycosylase 2)
- FAM156A (family with sequence similarity 156 member A)
- ZFP2 (ZFP2 zinc finger protein)
- SCMH1 (Scm polycomb group protein homolog 1)
- DAGLB (diacylglycerol lipase beta)
- SSNA1 (SS nuclear autoantigen 1)
- TIAM1 (TIAM Rac1 associated GEF 1)
- PEX7 (peroxisomal biogenesis factor 7)
- SLC45A1 (solute carrier family 45 member 1)
- PDPR (pyruvate dehydrogenase phosphatase regulatory subunit)
- LIAT1 (ligand of ATE1)
- COPS8 (COP9 signalosome subunit 8)
- INIP (INTS3 and NABP interacting protein)
- GTF2E1 (general transcription factor IIE subunit 1)
- DCAF7 (DDB1 and CUL4 associated factor 7)
- DET1 (DET1 partner of COP1 E3 ubiquitin ligase)
- C2CD3 (C2 domain containing 3 centriole elongation regulator)
- STX6 (syntaxin 6)
- COG2 (component of oligomeric golgi complex 2)
- ZNF500 (zinc finger protein 500)
- GPX8 (glutathione peroxidase 8 (putative))
- DNASE1 (deoxyribonuclease 1)
- ACHE (acetylcholinesterase (Yt blood group))
- RAPGEF6 (Rap guanine nucleotide exchange factor 6)
- STYK1 (STY kinase 1)
- KCNMB2 (potassium calcium-activated channel subfamily M regulatory beta subunit 2)
- FBP2 (fructose-bisphosphatase 2)
- RBPJL (recombination signal binding protein for immunoglobulin kappa J region like)
- SARM1 (sterile alpha and TIR motif containing 1)
- C1orf50 (chromosome 1 open reading frame 50)
- FHOD1 (formin homology 2 domain containing 1)
- CDC50A (cell division cycle 50 P4-ATPase accessory subunit A)
- TRAPPC2L (trafficking protein particle complex subunit 2L)
- H3C7 (H3 clustered histone 7)
- VASP (vasodilator stimulated phosphoprotein)
- NUFIP1 (nuclear FMR1 interacting protein 1)
- KBTBD12 (kelch repeat and BTB domain containing 12)
- XPC (XPC complex subunit, DNA damage recognition and repair factor)
- ZC2HC1C (zinc finger C2HC-type containing 1C)
- PRKN (parkin RBR E3 ubiquitin protein ligase)
- CIART (circadian associated repressor of transcription)
- WRN (WRN RecQ like helicase)
- NUDT16 (nudix hydrolase 16)
- CRYZ (crystallin zeta)
- ZNF84 (zinc finger protein 84)
- N4BP3 (NEDD4 binding protein 3)
- FGF14 (fibroblast growth factor 14)
- CYB561 (cytochrome b561)

Gene set: IKBKG
inhibitor of kappa light polypeptide gene enhancer in B-cells, kinase gamma. This gene encodes the regulatory subunit of the inhibitor of kappaB kinase (IKK) complex, which activates NF-kappaB resulting in activation of genes involved in inflammation, immunity, cell survival, and other pathways. Mutations in this gene result in incontinentia pigmenti, hypohidrotic ectodermal dysplasia, and several other types of immunodeficiencies. Multiple transcript variants encoding different isoforms have been found for this gene. A pseudogene highly similar to this locus is located in an adjacent region of the X chromosome. [provided by RefSeq, Aug 2011] (NCBI Entrez Gene Database, 8517)
